Set: LJP006 HCC515 24H-A443654-0.12
Species: Homo sapiens
Database: Enrichr library LINCS L1000 Chem Pert
Set type: genes differentially expressed after treatment with a drug or compound
Resource: https://clue.io/

Up-regulated or higher (88):
- AARS1 (alanyl-tRNA synthetase 1)
- ABCB6 (ATP binding cassette subfamily B member 6 (LAN blood group))
- ARHGEF2 (Rho/Rac guanine nucleotide exchange factor 2)
- ARL8B (ARF like GTPase 8B)
- ASNS (asparagine synthetase (glutamine-hydrolyzing))
- ATF4 (activating transcription factor 4)
- ATP6V0D1 (ATPase H+ transporting V0 subunit d1)
- CALHM2 (calcium homeostasis modulator family member 2)
- CBS (cystathionine beta-synthase)
- CCDC92 (coiled-coil domain containing 92)
- CDC25B (cell division cycle 25B)
- CEBPG (CCAAT enhancer binding protein gamma)
- CHAC1 (ChaC glutathione specific gamma-glutamylcyclotransferase 1)
- CRIP1 (cysteine rich protein 1)
- CRYAB (crystallin alpha B)
- CTBP2 (C-terminal binding protein 2)
- DDIT3 (DNA damage inducible transcript 3)
- DDX39A (DExD-box helicase 39A)
- EFHD1 (EF-hand domain family member D1)
- EFS (embryonal Fyn-associated substrate)
- EIF4EBP1 (eukaryotic translation initiation factor 4E binding protein 1)
- FBN2 (fibrillin 2)
- FCGR1BP (Fc gamma receptor Ib, pseudogene)
- FKBP5 (FKBP prolyl isomerase 5)
- GADD45B (growth arrest and DNA damage inducible beta)
- GARS1 (glycyl-tRNA synthetase 1)
- GATA2 (GATA binding protein 2)
- GLUL (glutamate-ammonia ligase)
- GPNMB (glycoprotein nmb)
- GRB10 (growth factor receptor bound protein 10)
- H2AZ2 (H2A.Z variant histone 2)
- H2BC5 (H2B clustered histone 5)
- H2BC8 (H2B clustered histone 8)
- HCAR3 (hydroxycarboxylic acid receptor 3)
- HDAC6 (histone deacetylase 6)
- HMOX1 (heme oxygenase 1)
- IFRD1 (interferon related developmental regulator 1)
- INSM1 (INSM transcriptional repressor 1)
- KLF6 (KLF transcription factor 6)
- KLF7 (KLF transcription factor 7)
- KLF9 (KLF transcription factor 9)
- KRT19 (keratin 19)
- LBH (LBH regulator of Wnt signaling pathway)
- MAOA (monoamine oxidase A)
- MMP7 (matrix metallopeptidase 7)
- MT1E (metallothionein 1E)
- MT1F (metallothionein 1F)
- MT1G (metallothionein 1G)
- MT1X (metallothionein 1X)
- MTHFD2 (methylenetetrahydrofolate dehydrogenase (NADP+ dependent) 2, methenyltetrahydrofolate cyclohydrolase)
- NEFL (neurofilament light chain)
- NETO2 (neuropilin and tolloid like 2)
- NUPR1 (nuclear protein 1, transcriptional regulator)
- OLFML2A (olfactomedin like 2A)
- PARP2 (poly(ADP-ribose) polymerase 2)
- PCK2 (phosphoenolpyruvate carboxykinase 2, mitochondrial)
- PHGDH (phosphoglycerate dehydrogenase)
- PIK3CA (phosphatidylinositol-4,5-bisphosphate 3-kinase catalytic subunit alpha)
- PIK3IP1 (phosphoinositide-3-kinase interacting protein 1)
- POSTN (periostin)
- PRR14 (proline rich 14)
- RAP1GAP2 (RAP1 GTPase activating protein 2)
- RGCC (regulator of cell cycle)
- RTN3 (reticulon 3)
- SCGB2A2 (secretoglobin family 2A member 2)
- SERPINB2 (serpin family B member 2)
- SESN1 (sestrin 1)
- SHMT2 (serine hydroxymethyltransferase 2)
- SLC39A4 (solute carrier family 39 member 4)
- SLC3A2 (solute carrier family 3 member 2)
- SLC7A1 (solute carrier family 7 member 1)
- SLC7A11 (solute carrier family 7 member 11)
- SMIM7 (small integral membrane protein 7)
- STC2 (stanniocalcin 2)
- SYBU (syntabulin)
- TBL1X (transducin beta like 1 X-linked)
- TIPARP (TCDD inducible poly(ADP-ribose) polymerase)
- TKT (transketolase)
- TKTL1 (transketolase like 1)
- TPSAB1 (tryptase alpha/beta 1)
- TPSB2 (tryptase beta 2)
- TRIB3 (tribbles pseudokinase 3)
- TSC22D3 (TSC22 domain family member 3)
- TUFT1 (tuftelin 1)
- TYROBP (transmembrane immune signaling adaptor TYROBP)
- UPP1 (uridine phosphorylase 1)
- YKT6 (YKT6 vesicular SNARE protein)
- YWHAH (tyrosine 3-monooxygenase/tryptophan 5-monooxygenase activation protein eta)

Down-regulated or lower (106):
ABCC4 ADH1B AKAP12 ALDH1A3 APOA2 ATP1B1 ATP2C1 ATP5MC3 ATP6V0E1 B3GNT1 BASP1 BEX3 BICC1 BNIP3 C3 CCL2 CD200 CDS1 CFH CFI COL5A1 COLEC12 COX7A2 CTNNA1 CXCL8
DLK1 EDNRB EIF5A ELP1 EPHB2 ETV1 FAM162A FGFR3 FKBP14 GMPR GNG11 GPC3 HLA-DQA1 IARS2 ITGB5 ITM2A KLF4 KRT10 LAPTM4B LEF1 LGALS3BP LGR5 LRPAP1 LXN MANSC1
MATN2 MEIS2 MLANA MYH10 MYLK P4HA1 PAPSS2 PARP1 PCCB PDE4B PFKM PGK1 PHLDA1 PLOD2 PLS3 PMEL PPFIBP1 PSIP1 PTGIS PXDN RABGAP1L RGS1 RGS2 ROBO1 RPL27A
RPL37A RPL38 RPS11 S100A8 SCNN1A SEMA3C SERPINE2 SKIC8 SLC16A4 SLC26A2 SLC2A3 SLPI SMARCA1 SPON1 SPP1 SRPX ST3GAL5 TFPI2 TNFAIP3 TNFSF4 TOX3 TPMT TSPAN8 TYR UQCRC2
USP6NL VCAM1 WNT5A WWTR1 ZCCHC24 ZNF451
